Gene set: BRD-A80775386_GR-237_PC3_24.0_h_10.0_um
Species: Homo sapiens
Database: Harmonizome dataset LINCS L1000 CMAP Signatures of Differentially Expressed Genes for Small Molecules
Set type: small molecule perturbation
Association: gene-small molecule associations by differential expression of gene following small molecule perturbation
Measurement: gene expression by L1000 assay

Increased expression (69):
MGLL, SLC7A5, NRIP1, STC2, HDLBP, CTH, GOLT1B, SLC7A11, PXDC1, DDIT4, SCD, ACKR3, SEL1L3, CCPG1, AMIGO2, RAPGEF2, SARS1, CA12, CYP1B1, PCK2, MET, GADD45A, XPOT, KRT17, IGFBP3,
APOD, MARS1, MTHFD2, WIPI1, ARF4, FEZ1, ASNS, XBP1, 1060P11.3, SQSTM1, SAT1, CALU, HSPA13, HERPUD1, NEAT1, NUPR1, ARHGEF2, ITGB4, GSDME, ABCG1, AHR, PHGDH, GARS1, STXBP2, AKR1C1,
SEC24D, LGALS3, SEC22B, KDELR3, TRIB3, FOXO4, SLC7A1, DNAJB9, AKR1C2, KYNU, EGFR, EPAS1, ARMCX3, SERINC5, EIF4EBP1, NPC1, AARS1, SLC2A10, GFPT1

Decreased expression (29):
CCNA2 CD320 CDC25A DLGAP5 FCER1A GAL H2AX H4C3 HHEX HOXC6 HS3ST1 JPT1 KIF20A LMNB1 LYN NUSAP1 PCLAF PLEKHJ1 PLK1 PRKAR2B SORD SOX4 STMN1 STRA13 TBX3
TENT5A TIMM13 TOP2A TYMS
